Organism: Mus musculus (genes given as human orthologs)
Source: Harmonizome dataset RummaGEO Drug Perturbation Signatures
Set type: drug perturbation
Association: gene-drug perturbation associations by differential expression of gene following drug perturbation
Measurement: gene expression by RNA-seq

Increased expression (5):
B3GALNT2, DCUN1D5, NCBP1, SCAND1, UBE2W

Decreased expression (2):
- DNAL1 (dynein axonemal light chain 1)
- ZFTA (zinc finger translocation associated)

Gene set: GSE180951_7_v_3_bleomycin_mouse
cd19+ b cells addl70 3 21d time day21 disease model status control vs bleomycin d21 cd19+ cells b time day21 disease model status fibrosis activated (RummaGEO, )
Study: GSE180951
Link: https://rummageo.com/term-search?q=GSE180951
